renal cell carcinoma DOID-4450 human GSE38424 sample 664
Homo sapiens, Enrichr library Disease Perturbations from GEO

Study: GSE38424
Set type: genes differentially expressed in disease samples or models against controls
Resource: http://www.ncbi.nlm.nih.gov/geo/

Up-regulated or higher (302):
HTRA4, DNAJB1, MMP10, S100P, CD244, CSF3R, F3, FOSL1, CEMIP, ADORA2A, STK26, CYB5D1, SLC16A10, HLA-DPB1, PRR5L, PTGS2, CCL5, RGS2, ADGRE1, JUN, SDS, PPP1R15A, RRN3P2, NDRG1, GNL1,
ARL5B, IFITM3, EPB41L4A-AS1, HCP5, THBD, HES4, CAVIN1, PROK2, CCL7, CFP, RNU4ATAC, SPRY2, ETS2, SLC25A37, KLHL21, KBTBD8, UBR4, TNF, PPTC7, SGMS2, TNFSF8, IER3, FOSB, HSPA6, GCLM,
INSIG1, JOSD1, IL36R, CD300C, RNF19A, ATP2B1, SNX8, LOC646626, CD163L1, CDC42EP3, NSMAF, OAT, MOAP1, DUSP1, TPM4, SIGLEC14, TDRD9, FERMT2, STARD8, SPAG9, NABP1, GADD45A, DUSP5, GPATCH2L, ATP2B1-AS1,
VGF, RNVU1-7, B3GNT5, SLC39A8, ADNP2, PLAAT4, PALLD, ZFP36, LGALS2, EPSTI1, ZSCAN5A, SMOX, PLAC8, HAVCR2, CLCF1, PHC1, NR4A2, SLC7A5, MMP19, CLEC7A, DEFB1, HLA-DPA1, MELTF, ABHD17C, RASD1,
HSPA1A, KDM5B, DENND5A, TM4SF1, MAMLD1, OLIG1, S1PR3, ADM, MAP1LC3B, STAT4, JARID2-AS1, C3AR1, LOC100128059, LRRC8C, BTG1, NTSR1, BCAR3, FGFRL1, TMEM88, OSM, FCN1, DUSP2, SELL, CSRNP1, ANKRD10,
CFD, PELI1, PADI4, PTH2R, TEX10, TSC22D2, MS4A6A, MET, HSPA1B, S100A9, GBP2, OLIG2, ARC, COQ10A, ULBP2, HEY1, MCL1, TMEM71, PNP, GPR183, MIMS1, F13A1, CKS2, JARID2, ERRFI1,
GCNA, MX2, BAG3, ENTPD7, CD109, CYB5R2, PHGDH, HLA-DRB3, MAFF, RPPH1, MTSS1, SERPINB2, FAM131A, PRDM8, VPS37B, SAMSN1, ADRB2, DTL, LONRF3, HLA-DRA, ZNF674-AS1, TBC1D7, MTMR11, BEX1, RNU1-3,
ARHGAP21, LCP2, GEM, CRADD, CD74, IRAK2, CCL3L1, DDIT4, RNASE2, ZBTB43, RRAGD, MYLIP, OASL, AOAH, ICAM3, CRIP1, SNORD3A, CPVL, PHLDB1, TRA2A, POR, PHACTR1, KDM6B, APBB1IP, MARCKS,
CRLF2, TREM1, ATP8B4, PAPSS2, ADA, ASNS, AGO2, TLNRD1, CHST7, TNFSF14, SLC43A2, EPS8, ZNF668, TP53INP2, SFPQ, FOSL2, PRNP, UAP1, SERPINB8, EREG, RGS1, PRMT2IP, BEX2, MIR503HG, FYN,
KLF10, TSHZ1, NAB1, FLOT1, CLDND1, ZSWIM6, THBS1, SERPINE2, CSF2, IL1A, TIPARP, RYBP, S100A12, PTGER4, FXYD6, TIPE3, TFPI, NOTCH1, RHOB, TNFSF15, PNPLA8, SLC2A14, HLA-DRB6, NAMPT, RNVU1-18,
IL1B, CHSY1, MPP1, GADD45B, BASP1, ISG15, SLC25A34, GPCPD1, CCL3, DUSP14, KLF4, FOLR3, NEU4, KCNMB1, ARID5B, TLE3, EGR1, MIR221, IFITM2, EMD, CCNL1, IL1R1, HSPA7, EID3, NRIP3,
TP53BP1, S100A4, IRS2, CITED2, SOD2, CRY1, ST3GAL6, AEN, DNTTIP2, PDCD1, TMEM273, EIF2AK3, TMEM158, CD93, DUSP6, ANTXR2, PLCXD1, TKTL1, SOWAHC, ICAM2, KLF2, GBA3, MYO10, CHMP1B, ISG20,
CCL20, CXCL2

Down-regulated or lower (298):
TMEM147, ADAP2, FANCE, FCSK, LAP3, ARB2A, MDH1, TPK1, SLC27A3, PLGRKT, UBR3, LIPA, MCEE, COMMD1, VPS45, UCHL1, GOT2, IDH1, GLRX, IDE, CYB561A3, PFAS, HVCN1, NPRL2, CA2,
CNPY2, NDUFS3, NDUFA9, ISOC2, CPNE3, NIF3L1, CD33, RABEPK, TIMCC, VAMP8, DNMT1, RAI14, A2M, LPP, BSCL2, PRKCA, HAGH, SLC39A11, NARS1, BRSK1, COLGALT1, SORT1, CISD1, PRDX3, SLC38A6,
MMP9, SPCS1, CTSH, HSD11B1, ZBTB14, SLC37A4, CPNE6, SLCO2B1, CMC1, KIF22, TST, ACOT13, UBE2E2, PHB1, CD300LF, CDK6, PIK3R2, CTSZ, IPO8, DGLUCY, SEPTIN9, TMEM14C, ATP6V0A2, APEX1, GSDME,
DCTPP1, YEATS4, TFRC, RBM45, SYT11, CKLF, GTF3A, MMP7, PAQR8, MRPL34, CCND3, CD209, CYP27A1, MSRB1, ESYT1, IARS2, CXCL5, MT1F, UBE2D4, AP2S1, COL8A2, SUCLG2, HSD17B4, GPNMB, ZMPSTE24,
SLC39A1, PIGU, XYLT2, RNPEP, CAMK1, ZNF252P, CERS6, NUCKS1, MUM1, LILRA2, HACD2, CD52, PTPRO, SPHK2, DERA, WDR70, MAP4K2, HERC2, ARL2, RPA1, ACP5, FBP1, BCKDHA, ATP5F1A, NUP107,
C1orf54, SPOCD1, PDSS2, TMBIM4, PEPD, ABCC3, TMED10P1, TTC27, CHLSN, DOCK2, TMED10, PAFAH2, CRYZ, ABHD3, POP5, METTL5, FAM217B, TMX3, DHCR24, TIMM21, PLOD1, MRPS6, VPS36, TSPAN33, CIAO2A,
HACD3, WFS1, DMAC2, CRABP2, SDF2L1, MCM3, HCK, FPR3, SELENON, CKAP5, PCCB, FLOT2, REXO2, HIBADH, SRBD1, CCDC6, SDC2, TBC1D2B, DNAJC10, LAMTOR2, CWC27, DARS2, SPR, SAMM50, RBL2,
DCXR, USP5, TMEM59, PDE3B, AKR7A2, POLD1, NDUFB6, ARL6IP5, PNPLA6, MAN2B2, TEX264, GPR68, FN3KRP, THEM6, DUSP23, PTAFR, SLAMF8, CKS1B, STX8, FOXRED1, PYGL, CCL24, BHLHE41, RRM1, GPC4,
ECH1, DPYD, HDDC3, CARD9, LSM4, GDF15, EDEM2, DEXI, PDXP, POLR3B, TIMP3, TACSTD2, MTX2, DPYSL2, OCSTAMP, CCL22, PPBP, ATOX1, LTA4H, PPT1, ZYG11B, PNPO, IL13RA1, TUBB, ST14,
LEPROTL1, UROD, ARHGDIB, NDUFA8, GCA, STRA13, FCER2, MCEMP1, SFXN4, SCD, SEC11C, MGST3, GALK1, UROS, ACO1, IMPA2, MTMR4, PTPMT1, ATIC, HMG20B, NDUFB7, SLC33A2, SKIC3, HSPB1, TECR,
CSF1R, KIFAP3, FUCA1, ITGAM, CHCHD10, NDUFB10, TIMELESS, SLC1A3, PRDX4, FKBP4, ARV1, CLN5, H1-0, TMEM109, EEF2K, PIR, ACP2, CETN2, MIS18BP1, AKR1B1, NSMCE4A, LSM2, ALG6, CLDN23, NDC1,
NTPCR, ATRAID, CYP27B1, ARRB1, CYBB, NUP37, MYPOP, NCLN, BST2, TAX1BP3, MVB12A, NABP2, TLR8, MAN1B1, REEP5, CRELD2, MOB3B, ABHD10, GGCT, RAP2A, NDUFS8, PARVG, NR1H3
